# CRCGN011_HEPG2_24H:O11

Organism: Homo sapiens
Source: Harmonizome dataset Carcinogenome Chemical Perturbation Carcinogenicity Signatures
Set type: small molecule perturbation
Association: gene-small molecule perturbation associations by differential expression of gene following small molecule perturbation
Measurement: gene expression by L1000 assay

oxytetracycline.hcl 2.5 um perturbation at 24 h in HEPG2 (Carcinogenome)

Increased expression (57):
UBQLN2, C2CD2, RXYLT1, INTS3, P4HTM, BACE2, MOK, RPP38, ST3GAL5, AGL, SYNE2, ABCC5, TLR4, VAV3, PHKA1, SSBP2, PPIE, NUDT9, SLC27A3, COQ8A, TREM1, GPATCH8, EVL, JADE2, H2BC12,
MAP3K4, FOSL1, CRELD2, RHOH, F3, CISH, MRPL48, PCDHB11, MZB1, MRPS31, WIPF2, VSTM4, RIN2, PPIC, GPRASP1, BIRC2, ZNF589, PAF1, DDX10, UFM1, CISD1, NID2, COL11A1, CASP10, PPP1R17,
PTBP2, EMP3, GSTP1, AEBP1, STAB1, TCL1B, CRYBG3

Decreased expression (69):
- ADI1 (acireductone dioxygenase 1)
- TLCD3A (TLC domain containing 3A)
- GNAS (GNAS complex locus)
- HMG20B (high mobility group 20B)
- NT5DC2 (5'-nucleotidase domain containing 2)
- DNAJA3 (DnaJ heat shock protein family (Hsp40) member A3)
- MRPS2 (mitochondrial ribosomal protein S2)
- CCDC86 (coiled-coil domain containing 86)
- RPS4Y1 (ribosomal protein S4 Y-linked 1)
- KDM3A (lysine demethylase 3A)
- FABP5 (fatty acid binding protein 5)
- THAP11 (THAP domain containing 11)
- PECR (peroxisomal trans-2-enoyl-CoA reductase)
- CD58 (CD58 molecule)
- ITGB1BP1 (integrin subunit beta 1 binding protein 1)
- ST6GALNAC2 (ST6 N-acetylgalactosaminide alpha-2,6-sialyltransferase 2)
- CHMP4B (charged multivesicular body protein 4B)
- DNTTIP2 (deoxynucleotidyltransferase terminal interacting protein 2)
- CTSD (cathepsin D)
- TARBP1 (tRNA guanosine 2 -O-methyltransferase TARBP1)
- RRP12 (ribosomal RNA processing 12 homolog)
- ZMIZ1 (zinc finger MIZ-type containing 1)
- DHRS7 (dehydrogenase/reductase 7)
- IFRD2 (interferon related developmental regulator 2)
- ERBB2 (erb-b2 receptor tyrosine kinase 2)
- NRIP1 (nuclear receptor interacting protein 1)
- AZGP1 (alpha-2-glycoprotein 1, zinc-binding)
- SETD1A (SET domain containing 1A, histone lysine methyltransferase)
- PSMD7 (proteasome 26S subunit, non-ATPase 7)
- HOXB13 (homeobox B13)
- CCNB2 (cyclin B2)
- FIS1 (fission, mitochondrial 1)
- SEMA3B (semaphorin 3B)
- CD207 (CD207 molecule)
- NGRN (neugrin, neurite outgrowth associated)
- RCL1 (RNA terminal phosphate cyclase like 1)
- KCTD15 (potassium channel tetramerization domain containing 15)
- CAPN15 (calpain 15)
- POLR3E (RNA polymerase III subunit E)
- PEX10 (peroxisomal biogenesis factor 10)
- CD320 (CD320 molecule)
- NFKBIL1 (NFKB inhibitor like 1)
- VEGFB (vascular endothelial growth factor B)
- BCAM (basal cell adhesion molecule (Lutheran blood group))
- USP25 (ubiquitin specific peptidase 25)
- LYPD3 (LY6/PLAUR domain containing 3)
- PCBP1 (poly(rC) binding protein 1)
- CAMTA1 (calmodulin binding transcription activator 1)
- OSMR (oncostatin M receptor)
- ATP9A (ATPase phospholipid transporting 9A)
- ZSCAN16 (zinc finger and SCAN domain containing 16)
- TROAP (trophinin associated protein)
- HOXD11 (homeobox D11)
- LMO7 (LIM domain 7)
- SLC2A1 (solute carrier family 2 member 1)
- KRT23 (keratin 23)
- GABARAPL2 (GABA type A receptor associated protein like 2)
- ZNF556 (zinc finger protein 556)
- MOSPD1 (motile sperm domain containing 1)
- CCNH (cyclin H)
- TUSC2 (tumor suppressor 2, mitochondrial calcium regulator)
- KCMF1 (potassium channel modulatory factor 1)
- AVEN (apoptosis and caspase activation inhibitor)
- SRP14 (signal recognition particle 14)
- NRGN (neurogranin)
- USP5 (ubiquitin specific peptidase 5)
- MEOX1 (mesenchyme homeobox 1)
- LRP5 (LDL receptor related protein 5)
- MGRN1 (mahogunin ring finger 1)
